Lidocaine (hydrochloride)_NCI-H2122
Homo sapiens, Harmonizome dataset Tahoe Therapeutics Tahoe 100M Perturbation Atlas

Lidocaine (hydrochloride) perturbation in NCI-H2122 cell line (Tahoe Therapeutics)

Set type: drug perturbation
Association: gene-drug perturbation associations by differential expression of gene following drug perturbation
Measurement: gene expression by RNA-seq

Increased expression (100):
LMO7, MYO1E, BACE2, ITGA2, SAMD4A, GBE1, ELL2, SEMA3C, EFNA5, AHNAK, PDE4D, MMAB, AGAP1, SLC7A2, TPT1, LAMC2, CEACAM5, S100A9, LOC112694756, AKAP13, EXT1, CEMIP, PLAUR, ZSWIM6, CEACAM6,
DSPP, HSP90AA1, PTPRM, ERO1A, EZR, HSPA8, LIMCH1, SIPA1L3, RPS6, HIVEP2, RPS3, TSC22D2, SVIL, FLNB, IGF1R, ERRFI1, EGFR, MUC16, AFF1, ERC2, PITPNC1, MUC13, PERP, ELOF1, ABHD17C,
LAMA4, WWC1, IQGAP1, FGFR2, PUM2, MYOF, ABL2, INPP4B, SLC38A2, ELF3, MGAT5, RPL23, SRGAP1, DOCK1, ATXN1, RPLP1, CMIP, EPS8, DOCK5, RPS12, NPTN, CTNNA1, MACF1, TOP1, SMURF1,
THSD4, DSCAM, KDM2A, LAMB3, CPEB4, TM4SF1, USP6NL, ATOSA, CRIM1, ANXA1, SMAD3, NABP1, KRT17, PTK2, H3-3B, JARID2, BTBD9, HNRNPA2B1, NEBL, DUSP5, BRAF, ITGB1, CHD7, HSPH1, DDX56

Decreased expression (100):
SPAG9, ZC3HAV1, GPC6, RIGI, LSAMP, IFIH1, BRWD1, RNF145, NRG1, RTN4, VIM, ENO1, TRIO, RSAD2, SMYD3, EGR1, PLOD2, COPA, RBMS3, XPR1, NBAS, TXNRD1, B2M, DNAJC5, LUC7L3,
PDE10A, SGIP1, EIF3H, TTC17, CHD1, ZNF292, LDHA, FCHSD2, RBPJ, WSB1, GNL2, PRRC2C, PRKRIP1, IFIT1, NEDD1, ZMYM2, USP33, VGF, DDX6, RABGEF1, CHD9, KPNB1, BBX, FMNL2, VMP1,
SH3KBP1, UBR5, USP3, AKAP12, KMT2C, MATR3, NUP58, NCOA6, MNAT1, GLS2, ZFC3H1, PPFIBP1, SRP54, DCAF7, CDC27, VGLL4, VEGFA, TET2, REV3L, MED13, DIP2B, OASL, MORF4L2, CNOT1, ZKSCAN1,
PACS1, RFX7, CNNM2, TCF12, GPHN, DIS3, MYCBP2, RORA, KLHL24, INHBA, TNPO3, SAR1A, MON2, NSRP1, STK17A, GARS1, OSBPL8, PARP14, TAF1D, MORC3, BAZ2B, MAST4, DST, MCL1, AKT3
